Organism: Homo sapiens
Source: Enrichr library LINCS L1000 Chem Pert
Set type: genes differentially expressed after treatment with a drug or compound
Resource: https://clue.io/

Up-regulated or higher (87):
SLC46A3, GAS1, RAMP1, NR4A2, USP6NL, RGS2, HOXA5, ABHD4, TMT1A, ZNF331, MAOB, NFKBIA, CYP1B1, MGP, MCOLN1, CEBPD, ALDH3A2, GDF15, CLDN10, DHRS3, CEACAM6, RRAGD, PADI2, STAB1, ATF3,
NPR3, ACACB, NPTX2, PNRC1, CAMLG, BBOX1, APOLD1, EGR1, RGL1, ENPP1, SSBP2, DEPP1, PIK3R1, HES1, GEM, CHN2, CHRDL1, AKR1C3, H2AZ2, PER1, BCL6, ARID5B, CNPY3, RARRES1, CDKN1B,
PBX1, TSC22D3, PROM1, SPON1, KLF2, CPVL, NRCAM, PLSCR4, CD48, PTN, NIBAN1, NNMT, QPRT, CD163, DAPK1, ASS1, SELENOP, GPX3, BLVRB, NUPR1, KCNMA1, LEPR, DDIT3, TENT5A, SLC27A2,
ESR1, HBB, TRPS1, TMEM47, IGFBP5, VEGFA, CLU, SKAP2, NFIL3, VCAM1, TXNIP, HERPUD1

Down-regulated or lower (75):
ADRB2 ALOX5AP ARF4 B4GALT5 BMAL2 CCL20 CCNE2 CDC25A CDC42EP3 CDCA4 CDK5R1 CHST2 CILP CRCT1 DCK DPT DUSP14 DUSP7 EHD1 EIF5 EIF5A EMP1 EREG ETS1 F3
FABP4 FABP6 FEZ1 FOSL1 FUT4 G0S2 GLRX GRPEL1 HMGA2 ICAM1 IGF2BP3 IL1A IL1B ITGA6 JUN LPXN MAT2A MICAL2 MTF2 MXRA7 MYBL1 NGRN NKG7 NOP16 NSG1
NT5E PDGFA PHLDA1 PMM2 PPIF PRAME PRKCA SDC4 SERPINB2 SLC20A1 SLC2A3 SLC7A1 SMAD7 SMAGP SPINK1 SPINK5 SRSF7 STXBP2 TACSTD2 TES TIGAR TLCD3A TLR4 TMEM158 WSB2

Set: LJP006 HME1 3H-NVP-TAE684-3.33
